LJP005 PC3 24H-YM-201636-10
Homo sapiens, Enrichr library LINCS L1000 Chem Pert

Set type: genes differentially expressed after treatment with a drug or compound
Resource: https://clue.io/

Up-regulated or higher (84):
ACAT2, AHNAK2, ALDOC, ANK3, ASAH1, ATP9A, BTG1, CCDC92, CD55, CDH11, CDKN1A, CHRDL1, CRABP1, CYP51A1, DCN, DHCR24, DHCR7, DSP, ERG28, ETS2, F2RL1, FDFT1, FDPS, FTH1, GPNMB,
GSN, GUSBP3, HMGCR, HMGCS1, HOOK2, HPGD, HSD17B7, HSPA2, IDI1, IFI27, IFI6, IFITM1, INSIG1, KHDRBS3, KRT14, KRT23, LDLR, LDOC1, LMBRD1, LSS, MAP7, MAPT, MSMO1, MTSS1, MVP,
MYO1D, NAV2, NEAT1, NEU1, NFKBIA, NPC1, NUPR1, PLCB3, PPFIBP2, PRSS8, RAB2A, RNASE1, ROBO1, SC5D, SCD, SCGB2A1, SCPEP1, SLC12A2, SORL1, SPINT2, SQLE, SQSTM1, ST6GALNAC2, STK10, STMN2,
TBX3, TCIM, TIMP3, TM4SF1, TM7SF2, TPP1, TSPAN13, TSPAN8, YPEL5

Down-regulated or lower (73):
ALDH1A2, ANP32A, ANP32E, ATAD2, AURKA, AURKB, BMP4, CA12, CCNA2, CCNF, CDC20, CDC25A, CDC6, CDKN3, CENPE, CENPU, CEP55, CKS1B, COL5A2, DBF4, DDX3Y, DLGAP5, DTL, EFEMP1, FANCI,
FEN1, FKBP4, FOXM1, GINS2, GTSE1, H2AZ2, HMGB2, HOXB7, IGFBP3, IGFBP5, KIF20A, KIF23, LMNB1, MAD2L1, MCM10, MCM3, MELK, MICAL2, MKI67, MT1M, MYBL2, NCAPG, NDC80, NEK2, NETO2,
NLRP2, NUSAP1, NVL, OIP5, PBK, PCOLCE2, PLAT, PLK1, PRC1, PRKD3, RAD51AP1, RRM2, S100A8, SHCBP1, SLC6A8, SMC4, SPC25, TEAD4, TMEM158, TMPO, TPX2, UBE2S, UCHL1
